Organism: Homo sapiens
Source: Enrichr library LINCS L1000 Chem Pert
Set type: genes differentially expressed after treatment with a drug or compound
Resource: https://clue.io/

Up-regulated or higher (79):
AAGAB, ACTL7B, ADCY1, AFTPH, ALOX5AP, ANKRD26, ANP32A, APEH, APOE, ARHGAP25, ARHGAP35, ASF1A, ASMT, ATAD2, ATG16L1, ATIC, ATXN7L1, BABAM2, BAZ2A, BEX4, BMP1, BMP3, BMP7, BNC2, BRCA1,
C1orf54, C5, CALM1, CASKIN2, CBLL1, CCDC92, CCHCR1, CDK1, CEP104, CEP97, CGGBP1, CHCHD7, CREBBP, CUL5, CYP2C9, CYP39A1, DCHS1, DDB2, DGKZ, DNAJC4, DPM2, DPY19L4, DTX3, DUSP14, EPB41L2,
ERAP1, ERG28, FAM163A, FMO5, FOSL1, FUBP1, GLP1R, GTF2E2, H2AZ1, HESX1, KDR, NPRL2, OGFOD1, PPP1R17, PRB1, PTK2B, REEP5, SORBS3, STIMATE, STK10, TMEM97, TP53, VIPAS39, ZBTB35, ZNF451,
ZSCAN12, ZSCAN16, ZYX, ZZEF1

Down-regulated or lower (115):
- ACSM1 (acyl-CoA synthetase medium chain family member 1)
- ADAMTS7 (ADAM metallopeptidase with thrombospondin type 1 motif 7)
- ADCY9 (adenylate cyclase 9)
- AGL (amylo-alpha-1,6-glucosidase and 4-alpha-glucanotransferase)
- AKIRIN2-AS1
- AKR1A1 (aldo-keto reductase family 1 member A1)
- AKTIP (AKT interacting protein)
- ALX3 (ALX homeobox 3)
- APOA1 (apolipoprotein A1)
- APOOL (apolipoprotein O like)
- APRT (adenine phosphoribosyltransferase)
- ARIH2 (ariadne RBR E3 ubiquitin protein ligase 2)
- ARL1 (ARF like GTPase 1)
- ARL4A (ARF like GTPase 4A)
- ARL6IP4 (ARF like GTPase 6 interacting protein 4)
- ATG4B (autophagy related 4B cysteine peptidase)
- ATP2B2 (ATPase plasma membrane Ca2+ transporting 2)
- BCL2 (BCL2 apoptosis regulator)
- BIN1 (bridging integrator 1)
- BMP1 (bone morphogenetic protein 1)
- C7 (complement C7)
- CABIN1 (calcineurin binding protein 1)
- CALU (calumenin)
- CCNH (cyclin H)
- CCT8L2 (chaperonin containing TCP1 subunit 8 like 2)
- CD164 (CD164 molecule)
- CD24 (CD24 molecule)
- CD320 (CD320 molecule)
- CD3E (CD3 epsilon subunit of T-cell receptor complex)
- CDC40 (cell division cycle 40)
- CEP85 (centrosomal protein 85)
- CFLAR (CASP8 and FADD like apoptosis regulator)
- CHMP6 (charged multivesicular body protein 6)
- CHRNA4 (cholinergic receptor nicotinic alpha 4 subunit)
- CNNM1 (cyclin and CBS domain divalent metal cation transport mediator 1)
- CNOT4 (CCR4-NOT transcription complex subunit 4)
- COASY (Coenzyme A synthase)
- COL4A6 (collagen type IV alpha 6 chain)
- COPS7B (COP9 signalosome subunit 7B)
- COX6A1 (cytochrome c oxidase subunit 6A1)
- CSRP2 (cysteine and glycine rich protein 2)
- CYLD (CYLD lysine 63 deubiquitinase)
- DGKA (diacylglycerol kinase alpha)
- DNM2 (dynamin 2)
- DOCK9 (dedicator of cytokinesis 9)
- DPP6 (dipeptidyl peptidase like 6)
- DPT (dermatopontin)
- DTNA (dystrobrevin alpha)
- DTNB (dystrobrevin beta)
- DTX2 (deltex E3 ubiquitin ligase 2)
- EDA2R (ectodysplasin A2 receptor)
- EED (embryonic ectoderm development)
- EFHD1 (EF-hand domain family member D1)
- ELAVL2 (ELAV like RNA binding protein 2)
- ENAH (ENAH actin regulator)
- FBN1 (fibrillin 1)
- FTCD (formimidoyltransferase cyclodeaminase)
- GABPB1 (GA binding protein transcription factor subunit beta 1)
- GART (phosphoribosylglycinamide formyltransferase, phosphoribosylglycinamide synthetase, phosphoribosylaminoimidazole synthetase)
- GGA2 (golgi associated, gamma adaptin ear containing, ARF binding protein 2)
- GJB5 (gap junction protein beta 5)
- GNA11 (G protein subunit alpha 11)
- GNPAT (glyceronephosphate O-acyltransferase)
- GPATCH1 (G-patch domain containing 1)
- GPR137 (G protein-coupled receptor 137)
- GPX1 (glutathione peroxidase 1)
- GRAMD4 (GRAM domain containing 4)
- H2AC4 (H2A clustered histone 4)
- H2BC5 (H2B clustered histone 5)
- HAUS7 (HAUS augmin like complex subunit 7)
- HGF (hepatocyte growth factor)
- HLA-DRA (major histocompatibility complex, class II, DR alpha)
- HMOX1 (heme oxygenase 1)
- HSF1 (heat shock transcription factor 1)
- HTR2C (5-hydroxytryptamine receptor 2C)
- IFT122 (intraflagellar transport 122)
- IGFBP1 (insulin like growth factor binding protein 1)
- IKBKE (inhibitor of nuclear factor kappa B kinase subunit epsilon)
- INTS3 (integrator complex subunit 3)
- KCNA2 (potassium voltage-gated channel subfamily A member 2)
- KDELR2 (KDEL endoplasmic reticulum protein retention receptor 2)
- KDM3A (lysine demethylase 3A)
- LAMB4 (laminin subunit beta 4)
- LPGAT1 (lysophosphatidylglycerol acyltransferase 1)
- LRP3 (LDL receptor related protein 3)
- MAPKBP1 (mitogen-activated protein kinase binding protein 1)
- MRPL19 (mitochondrial ribosomal protein L19)
- NIPSNAP1 (nipsnap homolog 1)
- NPEPL1 (aminopeptidase like 1)
- NPR1 (natriuretic peptide receptor 1)
- NR2E3 (nuclear receptor subfamily 2 group E member 3)
- NR4A3 (nuclear receptor subfamily 4 group A member 3)
- NRCAM (neuronal cell adhesion molecule)
- PCLAF (PCNA clamp associated factor)
- PDE4DIP (phosphodiesterase 4D interacting protein)
- PDGFRA (platelet derived growth factor receptor alpha)
- PKLR (pyruvate kinase L/R)
- PPFIBP2 (PPFIB scaffold protein 2)
- PRAMEF11 (PRAME family member 11)
- PRAMEF12 (PRAME family member 12)
- PRKACA (protein kinase cAMP-activated catalytic subunit alpha)
- PRPF18 (pre-mRNA processing factor 18)
- PSG3 (pregnancy specific beta-1-glycoprotein 3)
- PTPRC (protein tyrosine phosphatase receptor type C)
- REEP4 (receptor accessory protein 4)
- RPA1 (replication protein A1)
- RREB1 (ras responsive element binding protein 1)
- SMNDC1 (survival motor neuron domain containing 1)
- SPTAN1 (spectrin alpha, non-erythrocytic 1)
- STXBP1 (syntaxin binding protein 1)
- TIMM9 (translocase of inner mitochondrial membrane 9)
- UBE3B (ubiquitin protein ligase E3B)
- URI1 (URI1 prefoldin like chaperone)
- ZNF287 (zinc finger protein 287)
- ZNF493 (zinc finger protein 493)

Set: CPC002 VCAP 24H-pd 160170-10.0
